AE-54-BN96_10uM
Homo sapiens, Harmonizome dataset NIBR DRUG-seq U2OS MoA Box Gene Expression Profiles

Dose=10uM, 8-Ethyl-2-(methylthio)pyrido[2,3-d]pyrimidin-7(8H)-one, CDK Inhibitors targeting CCND2, CCND3 (Novartis, 10560946)

Link: https://pubchem.ncbi.nlm.nih.gov/compound/10560946
Set type: drug perturbation
Association: gene-drug perturbation associations by differential expression of gene following drug perturbation
Measurement: gene expression by RNA-seq

Increased expression (6):
RPS27, RPL37A, COX6B1, POLR2I, RPS15, COMMD4

Decreased expression (1):
MAGED1
